# CPC006 A375 24H-unc0321-10.0

Organism: Homo sapiens
Source: Enrichr library LINCS L1000 Chem Pert
Set type: genes differentially expressed after treatment with a drug or compound
Resource: https://clue.io/

Up-regulated or higher (176):
TAPBPL, KCNA6, HNRNPL, C2CD2L, NPAS1, IFT122, TM4SF1, CCL8, CLEC4A, ANK1, HOXC5, ESM1, AKR1C2, NPHS2, NOX4, APOOL, CD164, IGHM, FLT4, ATP6V0E1, CASP1, KLHL20, TRIM2, CCL17, BRIX1,
KCND3, NVL, FTSJ1, HTR5A, GJD2, LHCGR, CYP2E1, DMRT1, ABI3BP, CIAPIN1, DLAT, FOXO3, DCAF11, NPHS1, ADO, CACNA1D, ETV2, PMS2P1, PRDM5, NPFFR1, EPHB2, ITM2B, CDS2, CD4, PRR14,
LINC03124, CCDC86, DRD1, ANAPC5, ASCL1, GART, CLPX, TMED10, TIMP3, FEN1, COMT, OPTN, CHMP7, FGA, EPOR, FBXO9, PACSIN3, IGFALS, PSME1, BBIP1, CFLAR, DST, ARID4B, CCKBR, XBP1,
ENTPD7, ABI2, ITGB5, GRM4, DNMT3L, FUBP1, MYCBP2, DSTNP2, ACSL1, POP4, ATF4, HERC5, CALU, DUSP22, PPIA, VCL, EDA, CD24, ICAM2, BRD3OS, EI24, DYNC1LI2, CGA, COX7A2, FRS2,
INPP5D, FASTKD2, KCND2, NPY4R, DTL, SYNE2, ACTG1, ESF1, ARHGAP33, FZD9, APOE, OXA1L, CTSZ, DGCR6L, SHC1, MARS1, DTX2, NR2F6, NSUN5, NPM3, GLCE, AKT2, PECR, ACO2, KIF18B,
CD33, DPY19L4, AFF1, ACACA, ACOX1, CEACAM5, ALDH1L1, TCTA, DCAF7, GABPB1, DDB1, CA3, WSB1, NR3C1, EBP, ADCK2, CDC25B, AP3B1, KRTAP9-9, IFNW1, GREM1, COCH, IFT81, CALCRL, CACNB2,
IGF1R, ALDH18A1, EYA2, FBN2, FAT2, CALM1, CDH8, CCDC25, GNAI3, HBB, IL6ST, APRT, AKAP13, H1-10, KSR1, HRH1, TJP1, CBLL1, IDUA, PAGR1, NPM1, TBC1D1, ATXN10, NR4A3, OR10J1,
CMAS

Down-regulated or lower (178):
ACTG1, ADAMTS7, ADGRE3, ADRA1A, AHNAK, AKT1, ALAD, ALOX12, ALOX12B, AMACR, AMH, ANKLE2, ANKRD55, ANO1, ANO10, ANO2, AP1M2, APPBP2, AQP1, ARHGAP19, ARHGAP22, ARHGAP25, ARHGAP26, ARHGEF2, ARL1,
ARL4C, ARL4D, ASIC2, ASNS, ATP2C1, ATP5F1C, ATP6V0C, ATP6V1D, AUH, BABAM2, BDH2, BGN, BHLHE40, BLZF1, BMX, BSPRY, C2, C7, CALU, CARMIL1, CCPG1, CD59, CD6, CDC40, CDC42EP2,
CDK17, CDKN2D, CENPC, CEP290, CEP72, CHAT, CHD9, CHI3L1, CHMP1B, CHMP6, CHRNA4, CHRNG, CHST3, CIAO3, CNOT4, CNPY2, COBLL1, COL10A1, COL11A1, COL11A2, COL16A1, COL4A6, COL5A1, CRK, CROCC,
CSF2RA, CSH1, CST8, CTBP2, CTTN, DCAKD, DDX18, DEPDC5, DFFA, DGKA, DGKG, DNAI2, DPP6, DYNLT1, EED, EIF3M, EIF4E2, EIF4EBP1, ELOVL5, EPB41L2, EPHA3, EPHA4, EPO, EPOR, ERAP1,
ERBB3, FAM13A, FAM149A, FN3KRP, FOLH1, FOXO1, FUBP1, FXYD3, GABPB1, GABRG2, GABRP, GAR1, GDF2, GDI2, GINS4, GIT2, GK, GMCL1, GMIP, GNL3LP1, GOLGA7, GPAA1, GPX7, GRM7, GTF3C2,
GUCY1A2, GYG2, H2AC6, H3C11, HCN2, HDAC6, HLA-DMA, HMG20B, HMGCS1, IKBKB, IKBKE, ITGA2B, JMJD6, JPT2, KAT7, KCNJ3, KHDRBS3, KIF14, LAMP5, LDB3, LINC01565, LPGAT1, MELK, MTERF3, NENF,
NIPSNAP1, NUSAP1, PHGDH, PLOD3, PPIL2, PRY, PTPN1, PTPN21, PTPRC, PTPRK, PUF60, RAB11FIP2, RBM15B, RPL39L, RRP8, RXYLT1, SGF29, SH3BP5, SMC4, STAT1, STAT5B, TIMM9, TRAM2, UBE2C, URI1,
YJU2, ZC2HC1C, ZNF443
